# AG-012559-6889

Organism: Homo sapiens
Source: Harmonizome dataset CMAP Signatures of Differentially Expressed Genes for Small Molecules
Set type: small molecule perturbation
Association: gene-small molecule associations by differential expression of gene following small molecule perturbation
Measurement: gene expression by microarray

Increased expression (96):
ADAM22, AKAP10, ALS2CL, AP1S1, APC2, ARHGDIA, ATP9A, B4GALT1, BBOF1, BICD1, BMP2K, C14orf93, CACFD1, CACNB1, CADM1, CBX8, CCNJL, CD82, CD8A, CFAP410, CGREF1, CNOT8, COBLL1, CYBB, DEPTOR,
DNAJC4, DOC2A, ESR1, EVI5, FGF4, FILIP1L, GPATCH4, H1-5, H2AC14, H3C2, H6PD, HCFC2, HFE, HLA-DQB1, HNMT, HTR1F, IFI27, KAZALD1, KIF13A, L1CAM, LARP6, LECT2, LMF1, LRP12, LRRC41,
MARS1, MATK, MET, MINDY3, MPPE1, NAAA, NADK, NDUFA5, OTUD4, OTULINL, PALM, PDE3B, PDE4A, PDK2, PHKA2, POLL, PPFIA3, PPM1F, PPP2R5B, PPT2, PTBP3, RAD51B, RPL10L, RUFY3, SH3BP2,
SIRT3, SLC25A16, SLC25A37, SLC30A5, SLC44A1, SNX13, STOML1, STRA6, SUZ12P1, TADA2A, TCF7, TCTN2, TMPRSS2, TMT1A, TRAPPC14, TRIM29, TWF2, WIZ, ZFPL1, ZNF202, ZNF862

Decreased expression (98):
SLC9A8 FLRT3 EOGT ERCC2 MCC SLC25A21 GABPA PODXL2 RNF39 NDE1 SPRY2 FOSL1 ITGA5 HSD17B1 RHPN1-AS1 PGBD5 ZNF304 BGLAP C19orf73 STAG3 DENND4A SIRT6 CHST7 MAPKBP1 GPRASP1
GNAZ SLC16A10 OLFML2A ARID3B FAM169A ITGA2 DHRS3 CSF1R SYCP2 TRPV1 R3HCC1L CFD CCDC7 QSER1 XRCC3 ENTPD7 SLC25A28 TBKBP1 ACSF2 ZNF324 NUDT18 C5 RPAP1 PIN1 RNF126P1
GCNT1 DIXDC1 BBS7 OTUB2 MAP4K2 ZNF675 LIME1 CEMIP2 B3GNT4 SCGB2A2 ANXA1 GRB7 ARC DNAJB2 ERMAP CYP1A1 ZNF571 TMEM115 LYL1 A2M PHLPP1 LRRC20 INF2 ITGA3 FKBP10
NUDT13 LY6D POLR3D INPP5J STK25 TMEM254 ZNF557 HOXA4 FAM131A OSMR PLEKHB1 PLA2G10 ALOX15 DTX2 HPS5 MTNAP1 ZNF551 TNS2 PACS1 LHX6 IRAK4 SULT4A1 CLEC4E
